Gene set: MGS1347 Murine male age10to12w heart v liver GSE9954
Species: Mus musculus
Database: Enrichr library SysMyo Muscle Gene Sets
Study: GSE9954
Set type: genes differentially expressed in disease samples or models against controls
Resource: http://sys-myo.rhcloud.com/

Up-regulated or higher (103):
- 1110002E22Rik (RIKEN cDNA 1110002E22 gene)
- Ackr3 (atypical chemokine receptor 3)
- Acss1 (acyl-CoA synthetase short-chain family member 1)
- Actc1 (actin, alpha, cardiac muscle 1)
- Actn2 (actinin alpha 2)
- Actr3b (ARP3 actin-related protein 3B)
- Acyp2 (acylphosphatase 2, muscle type)
- Alpk2 (alpha-kinase 2)
- Ap1s2 (adaptor-related protein complex 1, sigma 2 subunit)
- Apbb1 (amyloid beta precursor protein binding family B member 1)
- Apobec2 (apolipoprotein B mRNA editing enzyme, catalytic polypeptide 2)
- Art3 (ADP-ribosyltransferase 3)
- Asb11 (ankyrin repeat and SOCS box-containing 11)
- Asb14 (ankyrin repeat and SOCS box-containing 14)
- Asb2 (ankyrin repeat and SOCS box-containing 2)
- Atp1a2 (ATPase, Na+/K+ transporting, alpha 2 polypeptide)
- C1qtnf9 (C1q and tumor necrosis factor related protein 9)
- Cap2 (cyclase associated actin cytoskeleton regulatory protein 2)
- Casq2 (calsequestrin 2)
- Cav1 (caveolin 1, caveolae protein)
- Cavin4 (caveolae associated 4)
- Ckm (creatine kinase, muscle)
- Ckmt2 (creatine kinase, mitochondrial 2)
- Clip4 (CAP-GLY domain containing linker protein family, member 4)
- Cmya5 (cardiomyopathy associated 5)
- Corin (corin, serine peptidase)
- Cox6a2 (cytochrome c oxidase subunit 6A2)
- Cox7a1 (cytochrome c oxidase subunit 7A1)
- Cox8b (cytochrome c oxidase subunit 8B)
- Cpe (carboxypeptidase E)
- Cryab (crystallin, alpha B)
- Cs (citrate synthase)
- Csrp3 (cysteine and glycine-rich protein 3)
- Eef1a2 (eukaryotic translation elongation factor 1 alpha 2)
- Ehd4 (EH-domain containing 4)
- Emcn (endomucin)
- Eno3 (enolase 3, beta muscle)
- Fam174b (family with sequence similarity 174, member B)
- Fblim1 (filamin binding LIM protein 1)
- Fgf13 (fibroblast growth factor 13)
- Fhl1 (four and a half LIM domains 1)
- Fndc5 (fibronectin type III domain containing 5)
- Fundc2 (FUN14 domain containing 2)
- Gja1 (gap junction protein, alpha 1)
- Gpx8 (glutathione peroxidase 8 (putative))
- Gsn (gelsolin)
- Gyg1 (glycogenin 1)
- Hhatl (hedgehog acyltransferase-like)
- Hk2 (hexokinase 2)
- Hrc (histidine rich calcium binding protein)
- Hspb7 (heat shock protein family B (small) member 7)
- Idh2 (isocitrate dehydrogenase 2 (NADP+), mitochondrial)
- Idh3a (isocitrate dehydrogenase 3 (NAD+) alpha)
- Inpp5a (inositol polyphosphate-5-phosphatase A)
- Irx3 (Iroquois related homeobox 3)
- Lmod2 (leiomodin 2 (cardiac))
- Lpl (lipoprotein lipase)
- Lrrc39 (leucine rich repeat containing 39)
- Lrtm1 (leucine-rich repeats and transmembrane domains 1)
- Mb (myoglobin)
- Pfn2 (profilin 2)
- Mybpc3 (myosin binding protein C, cardiac)
- Myl2 (myosin, light polypeptide 2, regulatory, cardiac, slow)
- Myl3 (myosin, light polypeptide 3)
- Myom2 (myomesin 2)
- Myot (myotilin)
- Myoz2 (myozenin 2)
- Ogn (osteoglycin)
- Oxct1 (3-oxoacid CoA transferase 1)
- Pfkm (phosphofructokinase, muscle)
- Pgam2 (phosphoglycerate mutase 2)
- Pgm5 (phosphoglucomutase 5)
- Pln (phospholamban)
- Popdc3 (popeye domain containing 3)
- Ppp2r3a (protein phosphatase 2, regulatory subunit B'', alpha)
- Pygb (brain glycogen phosphorylase)
- Pygm (muscle glycogen phosphorylase)
- Rcan2 (regulator of calcineurin 2)
- Rgs5 (regulator of G-protein signaling 5)
- Rhoq (ras homolog family member Q)
- Rilpl1 (Rab interacting lysosomal protein-like 1)
- Rpl3l (ribosomal protein L3-like)
- Cd36 (CD36 molecule)
- Sgca (sarcoglycan, alpha (dystrophin-associated glycoprotein))
- Sgcb (sarcoglycan, beta (dystrophin-associated glycoprotein))
- Sh3bgr (SH3-binding domain glutamic acid-rich protein)
- Slc25a4 (solute carrier family 25 (mitochondrial carrier, adenine nucleotide translocator), member 4)
- Smpx (small muscle protein, X-linked)
- Sparcl1 (SPARC-like 1)
- Srl (sarcalumenin)
- Strip2 (striatin interacting protein 2)
- Tcap (titin-cap)
- Tmem182 (transmembrane protein 182)
- Tmod1 (tropomodulin 1)
- Tnnc1 (troponin C, cardiac/slow skeletal)
- Tnni3 (troponin I, cardiac 3)
- Tnnt2 (troponin T2, cardiac)
- Trdn (triadin)
- Trim63 (tripartite motif-containing 63)
- Tspan13 (tetraspanin 13)
- Txlnb (taxilin beta)
- Vldlr (very low density lipoprotein receptor)
- Yipf7 (Yip1 domain family, member 7)
